Gene set: BRD-K32821942_Azathioprine;446-86-6_HT29_24.0_h_10.0_um
Species: Homo sapiens
Database: Harmonizome dataset LINCS L1000 CMAP Signatures of Differentially Expressed Genes for Small Molecules
Set type: small molecule perturbation
Association: gene-small molecule associations by differential expression of gene following small molecule perturbation
Measurement: gene expression by L1000 assay

Increased expression (59):
- BBX (BBX high mobility group box domain containing)
- APOD (apolipoprotein D)
- PRKACB (protein kinase cAMP-activated catalytic subunit beta)
- MFAP5 (microfibril associated protein 5)
- DUSP6 (dual specificity phosphatase 6)
- HERPUD1 (homocysteine inducible ER protein with ubiquitin like domain 1)
- KRT19 (keratin 19)
- CD40 (CD40 molecule)
- FST (follistatin)
- GOLGA8A (golgin A8 family member A)
- SLC7A11 (solute carrier family 7 member 11)
- CKLF (chemokine like factor)
- AGA (aspartylglucosaminidase)
- NDNF (neuron derived neurotrophic factor)
- KLHL24 (kelch like family member 24)
- VEZF1 (vascular endothelial zinc finger 1)
- ACKR3 (atypical chemokine receptor 3)
- NPTX2 (neuronal pentraxin 2)
- UGDH (UDP-glucose 6-dehydrogenase)
- CSGALNACT1 (chondroitin sulfate N-acetylgalactosaminyltransferase 1)
- FCGBP (Fc gamma binding protein)
- SLC25A4 (solute carrier family 25 member 4)
- CHST1 (carbohydrate sulfotransferase 1)
- DSG2 (desmoglein 2)
- LPAR6 (lysophosphatidic acid receptor 6)
- PTGS2 (prostaglandin-endoperoxide synthase 2)
- PLIN2 (perilipin 2)
- PLAT (plasminogen activator, tissue type)
- ASPH (aspartate beta-hydroxylase)
- TRIB3 (tribbles pseudokinase 3)
- HOXB7 (homeobox B7)
- XIST (X inactive specific transcript)
- WDTC1 (WD and tetratricopeptide repeats 1)
- UCP2 (uncoupling protein 2)
- KCNK1 (potassium two pore domain channel subfamily K member 1)
- NUCB2 (nucleobindin 2)
- MUC4 (mucin 4, cell surface associated)
- DDIT3 (DNA damage inducible transcript 3)
- IL6ST (interleukin 6 cytokine family signal transducer)
- ARHGEF3 (Rho guanine nucleotide exchange factor 3)
- PIP (prolactin induced protein)
- SLC5A3 (solute carrier family 5 member 3)
- FGFR2 (fibroblast growth factor receptor 2)
- AMDHD2 (amidohydrolase domain containing 2)
- GDF15 (growth differentiation factor 15)
- ADIRF (adipogenesis regulatory factor)
- ZBTB20 (zinc finger and BTB domain containing 20)
- BTBD3 (BTB domain containing 3)
- SMAD3 (SMAD family member 3)
- BHLHE41 (basic helix-loop-helix family member e41)
- GTPBP8 (GTP binding protein 8)
- PAPSS2 (3'-phosphoadenosine 5'-phosphosulfate synthase 2)
- NT5E (5'-nucleotidase ecto)
- IER5 (immediate early response 5)
- TXNIP (thioredoxin interacting protein)
- MYBL1 (MYB proto-oncogene like 1)
- TFF1 (trefoil factor 1)
- 1060P11.3
- MDK (midkine)

Decreased expression (52):
- ADH1B (alcohol dehydrogenase 1B (class I), beta polypeptide)
- ANGPT1 (angiopoietin 1)
- ARG1 (arginase 1)
- CA12 (carbonic anhydrase 12)
- CD24 (CD24 molecule)
- CD36 (CD36 molecule (CD36 blood group))
- CKB (creatine kinase B)
- CLU (clusterin)
- COCH (cochlin)
- CST7 (cystatin F)
- CTSG (cathepsin G)
- DDX3Y (DEAD-box helicase 3 Y-linked)
- DEFB4A (defensin beta 4A)
- DHCR7 (7-dehydrocholesterol reductase)
- DHX15 (DEAH-box helicase 15)
- EIF1AY (eukaryotic translation initiation factor 1A Y-linked)
- EXOSC4 (exosome component 4)
- FAM30A (family with sequence similarity 30 member A)
- FASN (fatty acid synthase)
- FMO2 (flavin containing dimethylaniline monoxygenase 2)
- GASK1B (golgi associated kinase 1B)
- GATA2 (GATA binding protein 2)
- GRWD1 (glutamate rich WD repeat containing 1)
- HAL (histidine ammonia-lyase)
- HMOX1 (heme oxygenase 1)
- INTS3 (integrator complex subunit 3)
- KDM5D (lysine demethylase 5D)
- KRT6A (keratin 6A)
- KRT6B (keratin 6B)
- LEFTY1 (left-right determination factor 1)
- LOXL1 (lysyl oxidase like 1)
- LYST (lysosomal trafficking regulator)
- MTA1 (metastasis associated 1)
- NEBL (nebulette)
- NPY1R (neuropeptide Y receptor Y1)
- PITX1 (paired like homeodomain 1)
- PLAGL2 (PLAG1 like zinc finger 2)
- PPIF (peptidylprolyl isomerase F)
- PPL (periplakin)
- PTGER3 (prostaglandin E receptor 3)
- RGS1 (regulator of G protein signaling 1)
- RPS4Y1 (ribosomal protein S4 Y-linked 1)
- S100A9 (S100 calcium binding protein A9)
- SERBP1 (SERPINE1 mRNA binding protein 1)
- SERPINB4 (serpin family B member 4)
- SLC5A6 (solute carrier family 5 member 6)
- SLC7A5 (solute carrier family 7 member 5)
- SQLE (squalene epoxidase)
- SRSF1 (serine and arginine rich splicing factor 1)
- TIMM13 (translocase of inner mitochondrial membrane 13)
- TUBA4A (tubulin alpha 4a)
- UBE2S (ubiquitin conjugating enzyme E2 S)
